Organism: Mus musculus
Source: Enrichr library HDSigDB Mouse 2021
Set type: gene signatures collected for Huntington's disease research
Resource: https://www.hdinhd.org/

Genes (913):
Chmp4c, Mrpl34, Glul, Med7, Iscu, Dcakd, Uap1l1, Exo1, Dad1, Psmd4, Ube2n, Canx, Psmb2, Ddx3y, Fggy, Mdh2, Chka, Ube2d1, Pbdc1, Slc9a6, Rpl27a, Polr2j, Pgrmc2, Ctr9, Stx7,
Tkfc, Med14, Mcm2, Cdc5lrt1, Surf1, Abat, Lig4, Eef1a2, Prdx6, Dcps, Gda, Nubp1, Cdk12, Rpl18, Cpsf4, Tcp11, Plk2, Rps15a, Fpgs, Chek2, Glrx5, Polr3b, Enpp6, Gsk3a, Fkbp1a,
Cnih1, Prelid1, Ubc, Camkk2, Ykt6, Aadat, Abcc1, Rpl23, Mrpl15, Slc30a1, Elp2, Aldh4a1, Ighmbp2, Pepd, Tbc1d17, Trmt112, Ak2, Mcm7, Rpl35a, Psmd7, Nup98, Trappc3, Tmbim4, Vps28, Atp6v1g3,
Trappc2b, Lars2, Copb2, Gfer, Pigk, Pask, Sphk2, Usp12, Rpl32, Ppp3ca, Mettl1, Idnk, Arg1, Atox1, Snrpd1, Brdt, Sgpl1, Ercc5, Ino80c, Sae1, Bbox1, Nedd8, Idh2, Usp46, Prkaca,
Coq7, Timm9, Pitrm1, Ncapg, Ipo11, Rpl7l1, Rpl27, Vps45, Yipf6, Sphk1, Pgrmc1, Slc25a39, Dpp4, Tuba1c, Ogdh, Wipi2, Psmd13, Nxf3, Gabarap, Ercc8, Usp5, Polr2l, Triap1, Eif6, Ap2s1,
Abhd4, Xpnpep2, Taf2, Vapb, Stam2, Pak3, Atp10a, Ampd3, Alg14, Cnih4, Slc25a3, Rpl26, Acsl1, Gnpnat1, Hspa8, Rbbp4, Chmp6, Ube2m, Gtf2h3, Arhgdig, Mlst8, Ube2v2, Ncbp2, Lsm4, Nxf7,
Aprt, Nif3l1, Hspe1-rs1, Klhdc4, Hip1, Trmt10b, Srxn1, Pip4k2c, Sorl1, Impdh1, Yme1l1, Prodh2, Prdx1, Cdc37l1, Cry2, Slc25a40, Vps29, Smarca5, Treh, Rbm34, Naaladl1, Tmem184c, Cux1, Metap1, Grpel2,
Rpl39l, Ppp2cb, Rpl12, Ppan, Acsf3, Hspa4, Atp6v1b2, Selenoo, Hlcs, Pole3, Eloc, Folh1, Ncald, Txnl4a, Scyl1, Idh3g, Zc3h15, Gys2, Ipo8, Hsp90aa1, Wdr44, Ranbp3, Vapa, Pex12, Snip1,
Sil1, Pias4, Pgm2, Cdipt, Uros, Lig1, Ncs1, Pfkfb1, Pola2, Plpp4, Atg2b, Rngtt, Bmp2k, Ndc80, Dna2, Pdpk1, Dr1, Stx12, Naxe, Ube2h, Dnaja1, Arpc2, Ap1m1, Grpel1, Lclat1,
Zmat2, Dbr1, Gramd1c, Tvp23a, Prkacb, Arl1, Blmh, Taf10, Gosr1, Prune1, Plk1, Ppif, Qpct, Snrpe, Abhd5, Hspa4l, Bdp1, Kdelr2, Chd2, Pycr1, Nme1, Man2c1, Prkab2, Glrx2, Rpl9,
Snx1, Psmc1, Rad54b, Romo1, Gbf1, Prkag1, Tma7, Plpp5, Stt3b, Gna11, Exoc8, Morf4l1, Rab5b, Pygm, Slc8b1, Rab5c, Mpv17, Hmox2, Rictor, Pnpla6, Brd3, Nprl2, Gna13, Tgfbrap1, Snx2,
Zdhhc17, Zdhhc13, Lipt2, Hsd17b3, Prelid3b, Sort1, Rpl29, Snx12, Gtf3c5, Rps21, Ube2i, Fignl1, Mrps14, Chac2, Ncapd2, Hspd1, Rpl37a, Gapdhs, Pex13, Aanat, Bcat1, Seh1l, Map2k1, Sod1, Gale,
Hmox1, Rplp1rt, Calr, Wipi1, Cox6a2, Pif1, Gpx8, Agxt, Stx16, Eef1akmt2, Cdc37, Pygl, Tiprl, Mrpl12, Pcyt1b, Prpf39, Chac1, Ino80, Cyb5r2, Naxd, Dynll1, Gbe1, Sars2, Rpl24, Enpp4,
Eif5, Grtp1, Gsr, Cpsf1, Hpcal4, Agpat3, Abhd13, Myl1, Psmc4, Reep5, Exoc2, Gpd2, Mccc1, Bub1b, Myl3, Drap1, Ipo7, Abcc3, Npepps, Pex5l, Plpbp, Atp13a3, Exoc1, Vbp1, Nars2,
Nme2, Gna15, Kdelr1, Wdr89, Sec61g, Copz1, Cdc14a, Pgghg, Prodh, Agl, Sucla2, Haghl, Hagh, Ap2a1, Pgm3, Nfyb, Dnaja4, Mon1b, Mettl14, Pop4, Phgdh, Pip5k1a, Trmt10a, Rab8b, Pnpo,
Hsd17b12, Dscc1, Taldo1, Vps4b, Exosc9, Ggt7, Tubg2, Top3a, Tcp11l2, Smc1a, Snrpf, Ngly1, D2hgdh, Napa, Abhd11, Chkb, Tmf1, Gmfg, Ermp1, Stam, Pfkfb2, Rplp2-ps1, Gtf2a2, Hsph1, Usp7,
Pex3, Prkaa2, Edf1, Timm8b, Rps9, Rpl22, Aqp3, Rars2, Nme4, Afg1l, Trappc3l, Cdk2, Sec14l5, Rpusd2, Crls1, Rpl7, Rbmx2, Rpl36a, Impdh2, Tbca, Usp13, Polr2d, Rpl23a, Mrps16, Hemk1,
Gpx7, Ggt1, Ldah, Rwdd1, Arg2, Ppp2ca, Ddx3x, Sirt1, Gga2, Ntmt1, Ampd1, Aldh18a1, Psmb3, Tpi1, Rps28, Ptrh2, Acp1, Pycr2, Gk2, Taf9, Enpp5, Idh1, Anapc11, Btaf1, Coa4,
Arpc1b, Eif2b5, Pgm5, Mdp1, Chmp1b, Rps7, Tcp11l1, Cyb5r3, Stxbp5l, Myl6, Tada2b, Rpl30, Tdp1, Trappc4, Actr2, Mtg1, Slc30a10, Impa2, Pygb, Cfdp1, Grhpr, Atxn10, Morf4l2, Ctps2, Evi5l,
Dbnl, Upf2, Anapc5, Mnat1, Coq8b, Vps72, Exoc6, Tagln2, Kdelr3, Gnai2, Brd2, Pigz, Afg3l2, Trit1, Pgm1, Cdk18, Tuba1a, Nek2, Wdr33, Htatsf1, Cdc7, Lsm5, Prkag2, Apex2, Rab1a,
Ltn1, Uqcrb, Rcc1, Avl9, Mcm4, Arf6, Sh3yl1, Rpl36, Arpc1a, H2az2, Lsm3, Tstd1, Clint1, Isca2, Rab13, Mapre1, Snrpa1, Gmip, Acbd7, Dcaf7, Nutf2, Snrpd3, Gnaq, Cycs, Stt3a,
Gramd1b, Minpp1, Entpd7, Dynll2, Tufm, Rab5a, Actr5, Rprd1a, Mtrf1, Hspa9, Tmem87b, Reep6, Slc25a26, Hacl1, Pfkfb3, Tada2a, Pdcd6ip, Ppp3cb, Med21, Serf2, Wdr48, Kdm5b, Ypel5, Rpl36al, Naalad2,
Myl6b, Mrps12, Enpp2, Pcyt1a, Atp6v1d, Rmnd1, Gtf2f2, Mms19, Uba52, Mios, Vsnl1, Snrpa, Ercc2, Atr, Coq2, Arpc5, Ears2, Chmp5, Cnot2, Gabarapl1, Psph, Ap2a2, Dpp6, Tsg101, Gys1,
Myl4, Rfk, Flad1, Abcc6, Entpd4, Tmed4, Tvp23b, Uba2, Fnta, Msh2, Bola2, Polh, Ecpas, Prkce, Micos10, Polr2c, Nxf1, Enoph1, Chd1, Tomm20l, Pnpla7, Sgk2, Ampd2, Tldc2, Cdc14b,
Taf13, Rad18, Synj1, Tuba4a, Nme3, Bcap31, Mrpl11, Dtymk, Copz2, Ruvbl1, Rpl35rt, Mapk3, Qpctl, Ppp2r1b, Alpl, Dnajb1, Ufd1, Gtf2e2, Acer3, Hspa1l, Med31, Slc2a1, Eif3a, Prkag3, Pex10,
Ubr2, Ubl5, Gapdhrt2, Rbbp7, Wdr46, Ttc39c, Ddx47, Uprt, Cog3, Rexo2, Pdcd5, Rpl10a, Lpgat1, Timm10, Hpcal1, Cnn2, Prkaa1, Gpcpd1, Lyrm4, Slc39a7, Arhgdia, Hsp90ab1, Rps26, Gnal, Stk24,
Prpf3, Bcat2, Pomp, Kifc5b, Mpc2, Pms2, Bud13, Enpp1, Tcp11x2, Abcc2, Elof1, Lsm2, Thumpd1, Scfd1, Carnmt1, Slc25a5, Wars2, Derl1, Farsa, Fdxr, Ppp6r3, Atg3, Lipt1, Dennd11, Impa1,
Hscb, Tuba1b, Mtrf1l, Sf3a3, Uqcr10, Ptpa, Gykl1, Atpaf1, Hikeshi, Sc5d, Sugt1, Uqcrfs1, Fap, Atp23, Rps16, Emc1, Rps6kb2, Rpl14, Nfs1, Snx3, Fign, Taf7, Rabgap1, Taf5, Tubgcp2,
Polg, Tubgcp3, Tmbim1, Ube2j2, Msrb3, Hspa2, Smc1b, Lsg1, Vdac2, Mto1, Uap1, Slc2a3, Mon1a, Prpf8, Psmc6, Wdr45b, Abcb10, Atp7a, Thnsl2, Ppp1r7, Atp2b2, Ldhd, Mthfs, Smarcd2, Mrpl4,
Wdr1, Stx18, Rfc5, Pik3c3, Idh3b, Dbi, Aldh5a1, Rps25, Gck, Skp1, Mapre2, Fignl2, Yjefn3, Ogdhl, Vps4a, Rfc2, Mrpl32, Atp13a2, Hipk2, Rps24, Prpf4, Acsl5, Gsk3b, Gramd1a, Enpp3,
Smpdl3b, Yju2, Rad51, Pak2, Prkab1, Usp14, Kat5, Vps54, Cox6a1, Slc25a16, Cdk5, Rpl17, Ppp3cc, Vamp4, Prelid3a, Rab8a, Ap1m2, Pfkfb4, Arhgdib, Nipbl, Rps27a, Atp6v1b1, Map2k2, Taf5l, Pex5,
Xpnpep1, Sf3b4, Synj2, Oat, Rpl15, Yipf1, Slc35f5, Pgm2l1, Brd4, Exosc4, Fkbp1b, Rps12, Rps14, Tmed9, Cnot9, Tomm20, Ubxn7, Vamp7, Pgap1, Dnajc21, Cox17, Arpc5l, Fars2, Mapre3, Adck2,
Rpl39, Xylb, Rps10, Ctns, Bcs1l, Sec24a, Decr2, Parl, Ttc39a, Hspa1b, Atp10d, Gna14, Tubg1, Wdr26, Msh3, Atad2, Tmem87a, H2az1, Cnot3, Ing3, Kif11, Atp7b, Arpc4, Hip1r, Taco1,
Tuba8, Slc15a1, Slc39a13, Gnao1, Xpc, Rpl22l1, Sdhaf2, Guk1, Tbcb, Rbsn, Vdac3, Atp2b4, Apip, Hells, Lsm6, Yeats4, Prdx2, Clgn, Fhit, Arl2, Ipo4, Gtpbp3, Trappc5, Slc9a9, Taf9b,
Exoc6b, Cdc45, Map2k5, Smarca1, Dpp10, Ggt5, Rpl4, Pgls, Immp1l, Ak6, Ctdp1, Atad2b, Rnf14, Akr1b7, Polr3k, Cnih2, Atp6v1g1, Naaladl2, Abcd1, Vdac1, Alpi, Gpx4, Coq8a, Ubb, Slc30a7,
Tmco4, Mecr, Hmces, Rfc1, Snap91, Chmp3, Emc3, Hspa1a, Gorasp2, Fzr1, Slc15a4, Iws1, Napb, Gmfb, Sdhaf3, Slc38a11, Ypel3, Pak1, Galt, Pola1, Ola1, Iah1, Ppp2r1a, Rprd1b, Hipk3,
Hk1, Polr2b, Slu7, Sec24b, Mapk1, Gna12, Pex7, Abcd2, Uso1, Dhdds, Chmp4b, Cdk7, Tmem115

Gene set: Genes Down-Regulated In Mbf1 Suppressor Deletion In Htt103Q Yeasts Vs Control Htt25Q Strain GSE18644
Study: GSE18644
